# LJP005 HS578T 24H-GSK-690693-10

Organism: Homo sapiens
Source: Enrichr library LINCS L1000 Chem Pert
Set type: genes differentially expressed after treatment with a drug or compound
Resource: https://clue.io/

Up-regulated or higher (44):
SLC5A3 DUSP22 GATA3 SATB1 GPNMB RANBP2 GNPDA1 GATA6 H2BC12 H2BC8 P4HTM SCD FGF13 TLR4 NQO1 MAN1A1 YBX3 CD9 REG1A CHI3L1 DHCR24 TM4SF1 IL13RA1 GLS LAMP1
ADAM10 PTGS2 STX3 IFITM1 ZFP36L2 SLC2A3 NAP1L1 S100A8 CD55 MMP11 GLRX TMEM97 DKK1 TLE1 CYP4B1 LEF1 NR2F2 AQP3 CFD

Down-regulated or lower (56):
ABAT, ADRB2, APLP1, ARMCX2, BCHE, BNIP3, CADM1, CAV2, CFH, CSRP1, CSRP2, CXCL10, CXCL12, CXCL8, DDIT4, DPT, EREG, FEZ1, FGFR3, G0S2, GALC, GBP1, GNG11, GPX3, GRB14,
GRB7, HLTF, IGFBP3, IGFBP5, IGSF3, KRT19, LAMA3, MAP7, MGLL, MLLT11, MT1M, NFKBIA, NGRN, NIBAN1, PENK, PFKFB3, PLAGL1, PLOD2, PPP1R1A, PTHLH, RUBCNL, SLC39A8, SMARCA1, SRGN, STAT3,
TCN1, THBS4, TNC, TNFSF10, TSPAN13, TSPYL5
